Gene list: GSE225218_2_v_3_abcb1_mouse
Species: Mus musculus (genes given as human orthologs)
Database: Harmonizome dataset RummaGEO Gene Perturbation Signatures
Description: wt mel cells day 5 biol rep cell line erythroleukemia 1.5% dmso time days vs abcb10 knockout cells day 0 biol rep cell line mel erythroleukemia none time days (RummaGEO, )
Study: GSE225218
Link: https://rummageo.com/term-search?q=GSE225218
Set type: gene perturbation
Association: gene-gene perturbation associations by differential expression of genes across RNA-seq samples from NCBI GEO
Measurement: gene expression by RNA-seq

Increased expression (1258):
SUCLG1, MRPL51, ATP23, RCSD1, PTGIS, PDE10A, ENOPH1, RAC2, IPO5, DDX1, CSGALNACT2, GRAMD4, SNRPE, MORF4L1, CLIC1, NIFK, PKM, PTRH2, TYMS, TRMT11, CEP55, JPT2, RFC2, M1AP, C11orf58,
CD53, BCAP29, CHM, MTHFD1, PSMD12, PDCD11, BRIP1, RSL24D1, ERCC6L, BRIX1, TM9SF2, SLC2A6, TEFM, GAMT, MRNIP, CCT8, DOCK11, ADPRM, H6PD, TOPBP1, LRRFIP1, NCAPG, ATG10, GATB, E2F6,
MPHOSPH10, ABRACL, PFDN2, LY6E, HIBCH, GMFB, SMYD5, PAFAH1B3, PIGP, TEX30, DNTTIP2, KCNE3, TBC1D10C, GINS2, ARHGEF6, FLNC, DZIP3, STK26, NOX1, RNF213, RIOK2, ZCCHC10, SUCLA2, RAD23B, PTP4A2,
TKT, SLC19A1, PTMA, PRADC1, VDAC1, IFFO1, SPRYD7, C19orf38, SSR1, TEP1, PTPRE, IFIT2, DSCC1, XPO1, FAM3B, NUDC, AIMP2, SNRPB2, LCP2, FUBP1, CHD3, MRPL17, ZNF280C, ATAD2, NAA25,
ALG5, PTCD3, LSM6, MMUT, FASTKD5, CTSE, SAP30, AK4, SNX5, TRUB2, TWF2, TRMT5, MCM3, ATM, C1orf54, NOP16, CDCA7, ZDHHC13, NHP2, EME1, TRMT61A, GTF2E1, TDRD5, HCN4, QRSL1,
PIK3R6, MTRF1, LLPH, GNAI3, SUPT3H, TRAPPC2, APOO, PBDC1, SC5D, ENO3, RINL, FKBP11, HNRNPK, H2AZ1, AUNIP, TOMM20, DNAAF10, NSDHL, RAD51AP1, MRPL50, CYBA, CINP, CDK4, BRCA1, CNOT10,
MUC13, SRGN, ITGB2, GAR1, APOC1, ELP2, HIRA, DAPP1, NDRG1, UTP11, VMA22, CAPG, PA2G4, WDR77, PDXK, RTP4, TARS2, PIGF, SPNS1, EFTUD2, NCBP2, MIF4GD, BRI3BP, PGM1, DLD,
SPI1, SLIRP, ZBTB32, CENPP, HMGB1, PHB1, OLA1, AFG2A, FXN, ANKRD49, SLC22A3, HEATR3, ANKRD28, PRDX1, MCM5, LYAR, NUBPL, NXPE4, MSTO1, CCT3, SLC35D4, SPNS3, MRPS18A, EIF3M, PTPRC,
PYCR2, RADX, SPCS2, PTPN6, YDJC, PSMB10, MITD1, ANKRD13B, FKBP3, LRRC40, BST2, ATG9B, NUBP2, ACSBG1, PSMC2, MRPL54, WDR76, PAK1, TMPRSS7, PACC1, TMEM71, SMARCA5, FH, FCER1G, POLR1G,
WDR12, COQ4, SMU1, SLC16A1, PAFAH1B2, NAMPT, PDRG1, MED17, GMPS, PTER, GMNN, IMP4, NUFIP1, SLC37A4, PRPF31, CENPW, TADA2A, SLC45A3, KDSR, NOLC1, TENT5D, POMP, FLNA, PRDX5, COPS2,
ARHGAP9, DKC1, SLC26A1, PGRMC1, DDX56, P2RX1, TOMM70, MSRB2, RAB44, RASSF1, GPN1, DLX1, STXBP2, MCM7, ANAPC4, AGPS, ARHGAP22, SLC41A3, RSAD2, SMAD2, PIK3CD, DHFR, DHODH, RGS18, N4BP3,
BRCC3, SRSF3, NONO, RNASEH2B, CMPK2, FDFT1, MTARC2, GTPBP4, PPAT, DNAJC11, RRP15, TPP2, G3BP1, POLR1F, UBA2, SLC30A2, RRP8, LGALS3, FAM107B, DARS1, DNAJC22, FTSJ3, BOP1, DNA2, ASPH,
NKX1-2, CHCHD4, TIGAR, RAB31, LIMD2, PGD, PRODH, LSS, LDHA, USPL1, POLR3F, THBS3, MEIS1, PLAC8, ADA, TSEN15, MTX2, CCDC69, FOXN2, SNX4, MDN1, U2SURP, UTP20, GML, TAP1,
LMNB1, IGFBP4, PSMA6, ASB17, MST1R, SPMIP4, LMO2, GRAMD1C, BCL2L14, COQ7, NMD3, NLE1, SHQ1, MCMBP, CD68, HDDC2, ADGRG7, RAC1, SHMT1, SRPK1, HDIP1, GLIPR1, RNF138, MCTS1, ELOVL5,
SNX31, GNG2, ORC6, FARSB, TMOD3, IFI35, UXT, NOP58, SET, RSBN1, IFIH1, GCK, TCP1, RAD1, CENPO, VRTN, KAT2A, VKORC1, XRCC6, IPO11, PES1, CD55, CNBP, DDX51, ACACB,
TXNDC5, PSMB8, SMARCAD1, TNFAIP8, NIP7, TUBA1A, ACTL6A, AFP, HSP90B1, POLE2, KCNAB2, CRIP2, TIPIN, EIF2S3, EIF2S1, CERS5, USP18, FANCB, RTEL1, NASP, ATP8B4, TSR1, RCL1, C1QBP, NAGS,
GRB2, NOC3L, TRDMT1, NRROS, THOP1, MRPL19, TMEM167A, METTL13, CRELD2, RUFY4, RETSAT, GNA15, CD48, MELK, DUS4L, HCCS, ARPC1B, PALLD, ZNF239, UFSP2, XPC, DPP4, UCHL3, VIM, HNRNPC,
EMC9, VPS26A, EXOSC7, MRPS35, DTX3L, PFKP, SLA, GASK1B, SLC39A10, TBC1D30, PPP2R1B, OGFOD1, TFAM, LGALS7, TOMM5, METTL17, STING1, SLC25A32, LACTB, DCPH1, LARP4, ACOT9, ETV4, GTF2H3, RIMKLB,
FKBP5, TASL, HSPE1, AOPEP, NUCKS1, CCNH, PSMC1, EIF3B, SEH1L, ST13, KIF20B, CCNE2, BUB1, DOCK10, ALLC, API5, MRPL45, TPI1, CHST11, SLC5A6, WDR45B, TBC1D2, PRORP, ZFYVE19, FES,
ICA1L, TIMM21, TIMM50, SNU13, ARHGAP6, SETDB2, PRCD, GUSB, HELLS, WRN, SUMO2, POLR3G, CMTM7, RBM43, DEPDC7, HMGCR, EIF4E, TSPAN4, LPIN2, HAT1, TEX10, RAB9A, HAUS1, MRPL42, ZNF606,
METTL3, VASH2, SPHK1, STAT5A, MGAT2, TRA2B, ARL1, VAMP8, KCNK6, ASAH1, PUSL1, PDSS1, NUP43, TMEM97, ENPP4, ANGPT1, ASF1A, UQCC6, ESF1, COPS4, NUDCD1, SAMD9L, DUT, CMTM6, PTGR1,
SKP2, TIMM17A, SLC16A3, PUS7L, AIFM1, POLD2, PIWIL4, SRSF10, LTV1, TMEM41A, SRL, TPST1, FBXO47, MRPS22, PLAA, YARS2, MBOAT7, MYLK3, PEX13, ZDHHC6, TYROBP, ISG20, HAUS2, CYTH4, EIF2B3,
HSPA4, LYPLA1, RFX5, IRF9, TSLIG1, NSUN2, BMAL2, SMPDL3B, YBX1, PHLDA2, KLHL6, PILRA, CD84, NMRAL1, RRM1, NOM1, NAA50, EIF1AX, PIMREG, ITPR1, DCTD, PPIH, CACYBP, LSG1, FIGNL1,
MORC3, NAE1, VAMP3, TRMT6, CDPF1, HDAC7, DDX21, EXOSC8, SLC30A7, GNPNAT1, MINDY1, APEX1, GMDS, PTPN2, CD200R1, DNAJC6, BZW1, TNFRSF13B, NAP1L1, ACAP1, UHRF1, CCT5, SMIM15, AHSA1, IFI27L2,
PNP, ARPP19, SLC6A13, CCDC88B, CHLSN, HMGCS1, FAM185A, MRPL12, IL27RA, FAM133B, ICAM2, RASSF2, ZNRD2, TMA16, ERAP1, NSUN5, XAF1, CEP78, MRPL48, LCP1, MYBL2, DCPS, PSMC4, BRDT, EBNA1BP2,
ZMYM1, PMVK, SP100, TRMT10A, PWP1, ZBTB8B, NUP205, ACSL3, LMAN2, ATR, CCDC62, PRMT1, SAR1B, PRPF19, FKBP1A, HDC, TGDS, VPS50, HMGA1, GFM1, CFAP20, SEPTIN9, VWA7, NUP37, RFC3,
INAFM1, ERH, LARP7, MIF, DGAT2, ENKD1, FGD3, CLEC4D, PSMA1, SKP1, SSB, LPXN, PMS1, RASA3, NMI, PCLAF, CDK5RAP3, TEC, MACROH2A1, ARHGAP4, PLAUR, BCAS1, OAS3, GALNT7, CTSC,
SDHD, PSMB9, LPCAT3, ST6GALNAC3, PARL, ORC5, MPP3, ANAPC15, ZWINT, KLHL5, TOE1, GSR, LIPA, TMEM40, EEF1E1, TMEM176B, KPNA3, PTCD2, TXNDC12, ARPC4, MYBBP1A, CCDC137, BLOC1S2, LIPT2, SELPLG,
RARS2, INO80C, UTP4, POLA1, RIGI, NOP2, ELOVL6, IFT22, SMS, PNPT1, PRMT5, FDXR, SRSF7, CCDC14, ZPR1, CNOT9, ETF1, SPTSSA, SSRP1, ST6GALNAC4, PPIA, FDPS, TRNT1, RRM2, TARDBP,
STK4, U2AF1, RBBP4, CPSF3, IPO4, MAP7D1, NUDT1, RASSF3, VPS26C, BCAP31, LST1, EVI2B, OSTN, RIOX2, VTA1, EXTL2, WDR18, PDHX, NUP85, UBE3D, IFT74, IRAG2, FAM111A, GCSH, TOP3A,
PLD4, CCDC22, GOT2, COX10, CEP43, SHFL, BCLAF1, IFNGR1, SYCE2, ALDH1A3, NUDCD2, WDR43, EMC2, PLA2G4A, TRAPPC5, SINHCAF, PRTN3, FKBP4, CHEK1, IDH3A, RAMP1, ATP5MC1, EML4, XRN2, AK6,
EXO1, PREP, TIMCC, ADCY7, MYCBP, E2F1, CDK7, PAWR, AKIRIN1, EGFL7, MRPL18, PRIM1, PINX1, PTGES3, OTOS, MYB, OXLD1, PSMG2, DUSP6, ELP6, CUL4B, TXLNG, RPP40, CLSTN1, NFKBID,
SDHAF3, KMO, MLKL, CPA3, MYH3, FPGS, RABL3, SRSF1, AACS, JMJD6, RPF1, ACLY, TRPV2, PTGS1, TIMM8A, CCNB1IP1, PCTP, SLC25A4, TAGLN2, TRAF3IP3, SUMO1, METTL16, LGALS1, CUTC, RSAD1,
MRPL15, TMEM216, IMMT, GNB4, CELF2, RNF128, FADS2, DDX31, ACY1, UGCG, B4GALNT3, CALR3, CLNS1A, IPPK, DDX10, NIBAN2, VAMP5, KYAT3, MRPL47, DCAF13, USP1, TRIB2, ARPC2, SOD2, HNRNPU,
MRPL3, KLHDC4, POLR2H, NT5DC1, ZNF213, GMIP, HIRIP3, IFT46, MRRF, PPID, CENPU, EIF2AK2, THUMPD3, LY9, SIGMAR1, CAPZA2, PTBP3, TRIP13, PCSK4, ELOC, DBI, PRPS1, MB, GGCT, SEPTIN2,
MANBA, THOC3, MTAP, UTP15, PLIN2, BBS12, SSBP1, ZG16, BSN, PUM3, LGALS3BP, KBTBD8, UAP1, POLD3, RSL1D1, BBS4, CARD9, VDAC2, ARHGAP30, MRPL36, UBE2V2, NCEH1, ABHD17B, GZMB, SUSD3,
DNAJC2, MATR3, DHRS1, PNO1, NCAPG2, GALK1, LAT, THG1L, CHRM4, BTC, NAA20, NUP93, BTAF1, MYG1, SCLT1, GMFG, MORF4L2, CHORDC1, GPR174, WAS, INPP4B, MSH2, RECQL, CLSTN3, CLEC4E,
SHE, LIG1, TUBA1B, MTDH, DDX39A, TOP1MT, SPTLC2, LHFPL2, CYB5B, GLUD1, DNASE1, ARHGAP15, SLC25A5, GINS1, NUDT15, ILF3, CACUL1, UCHL5, ATP13A3, ERCC6L2, GNG5, METTL8, RBKS, FYN, SUV39H2,
ANXA2, GDF3, DNAJA2, HDHD2, COL5A1, DIMT1, MRPS18B, DUSP19, CD52, PUS10, WDR36, EXOSC3, NOP14, PSMG1, CYP51A1, RGS1, SNRPA1, FLNB, HSD17B12, MIMS1, HSP90AA1, CENPM, CORO1A, RIPOR2, METTL6,
SLC25A13, CCR3, DNAJB6, CD44, SYNCRIP, FOXRED1, SEC11A, DPH3, KIF26A, DOK2, CALM1, MRPL1, NUDT21, SUGT1, ATIC, SNRPD1, SYK, GGT7, CPSF2, RPP14, ARMC1, ME2, SUPT16H, PCNA, B3GNT9,
B2M, LPCAT2, EIF2B1, TRIM16, SMAGP, XPO4, SERBP1, ECHDC1, KPNB1, TK1, MFNG, ACAA2, C12orf56, N4BP1, CSE1L, SLC25A35, BTK, SQLE, RUVBL1, POLR1E, PTPN7, ABCE1, TMED5, PPP1R9B, BLOC1S5,
DNAH12, WDR75, HDAC2, SH2D5, CASP8AP2, RANBP2, ESCO2, GLRX3, MCM6, PASK, PLEKHA2, MED11, CSTF2, RPF2, TNPO1, PDE4B, PF4, GP5, RBBP7, PALM2AKAP2, APOA1, CBFB, PSMA4, UBTD2, PARP9,
NSFL1C, GGTA1, CCT6A, PDIA3, VCF2, SLC25A12, XRCC5, HEATR1, MIX23, THOC1, CORO1C, CRYZ, NUP54, WDR74, SNRPA, PARM1, SNX10, MPPE1, WDR4, XPO5, CNP, EED, MYO1G, NUP155, NTPCR,
SYDE2, MRPL40, GART, HADHB, TIMM9, PAPOLA, CBX3, SRM, C9orf85, PPCDC, NUDT5, PDE12, DIS3, SF3A3, SLC25A45, PPM1H, RASGRP2, PSMA5, ADSS2, AATF, ORC2, TAMM41, POP1, PIGU, LRRC59,
SCN2B, SDAD1, PYURF, MNS1, UTP14A, POLR3B, YME1L1, MINPP1, GADD45GIP1, AGPAT5, NOL8, MAT2B, CYRIB, CST7, OAT, RGS14, CAPZA1, TRMT10B, RPS6KL1, HK2, KIF13A, HIKESHI, ARHGDIB, TUFM, SAPCD1,
IRF7, CFL1, RANBP1, PPIP5K2, G3BP2, ABCB8, EARS2, TM6SF1, HNRNPH1, PCSK9, HCLS1, ARAP3, POLR2B, LY6K, MAK16, NT5E, IPO7, EID1, RNASE6, NTHL1, CASP3, TPRKB, PPIL1, FANCL, HSPD1,
DHX58, ORC1, CAPRIN1, TSACC, B9D2, RAP1GAP2, KHK, ABRAXAS1, GCAT, IRF5, CD79B, YTHDF1, FUT8, IKZF2, HAUS8, PARS2, TCF19, KIF15, CCDC191, TMCO1, UMPS, TOMM22, EIF2A, GSTO1, BFAR,
GALNT11, PSMB2, FUT4, RMND1, DDX18, MPLKIP, UBE2D3, RTN4IP1, PLCB2, IL33R, IKZF1, P2RX7, TXNDC17, ARHGEF10L, WDR3, THUMPD1, WDHD1, MCM2, MCM10, KLK8, RLIG1, IRAK1BP1, STRAP, PLP2, LACTB2,
EEF2KMT, SLC71A1, GNL3, TIPE2, TRUB1, METTL1, NOP56, EPHX2, PSMA3, TFDP1, GTF2H1, MCCC2, ENGASE, PSMD1, NPM1, P4HB, OSBPL1A, CDC14B, SHCBP1, RNF125, PSMD14, RNMT, FCER1A, NUP35, SMIM5,
TBKBP1, YWHAZ, POLR2D, CYSLTR1, SKIC8, MTHFD1L, MTPAP, OSBPL8, CA1, HPRT1, ERI1, MRPL55, MSRA, PPA1, CYCS, NCF1, GTF2F2, IDH1, MAT2A, MFSD1, ERO1A, RFTN1, PLXDC1, TBCCD1, ITGAL,
DARS2, TTC27, KHSRP, NOAZFP, ZBED4, FBL, DNAJC10, ANK3

Decreased expression (568):
ABAT ABCA5 ABCA7 ABCB10 ABCB9 ABCG2 ABCG4 ABHD2 ABHD4 ABTB1 ACADSB ACHE ADAMTS8 ADD1 ADGRV1 ADRB2 AHCYL2 AHI1 AHNAK AKAP7 ALAD ALAS2 ALDH6A1 ALG10 ALKBH5
AMN1 ANK1 ANKRD12 ANKRD35 ANKRD65 ANO3 AP5M1 APLP2 APPL2 AQP1 ARHGAP23 ARHGAP29 ARHGEF11 ARHGEF12 ARHGEF16 ARID4A ARL5B ARMCX4 ARNT ARRB1 ARRDC3 ART4 ASB1 ASB4 ASIC4
ASXL3 ATG12 ATL1 ATOSA ATOSB ATP2A3 ATRNL1 ATXN1 ATXN7 BBS7 BBX BCL2L11 BICD1 BRPF3 BTG2 BTN1A1 C18orf54 C1QTNF5 C6orf120 C9orf72 CA2 CABIN1 CACNA1G CACNA1S CALCOCO1
CAPN5 CAPRIN2 CATSPER1 CATSPERT CCDC166 CCDC192 CCDC66 CCDC82 CCDC91 CCNL1 CCNL2 CCNT2 CCR2 CCRL2 CD36 CD47 CD82 CDC25B CDHR4 CDKN2B CDS2 CDYL2 CELF4 CENPC CEP350
CFAP119 CFAP251 CFTR CGN CHRNA4 CISH CLCN3 CLINT1 CLK4 CLU CNNM2 CNTN3 COL18A1 COL20A1 COX6B2 CPD CPNE8 CPQ CREBRF CSNK1A1 CTDSP2 CTSF CTSK CYYR1 DAAM1
DAPK2 DCAF10 DCAF6 DCBLD2 DCUN1D3 DDHD1 DENND2D DENND4A DENND4C DHRS11 DLG1 DLX3 DMPK DMTN DMXL1 DNAAF9 DNAH5 DNAJB2 DNAJB4 DNAJC1 DOCK9 DPF3 DPY19L4 DRP2 DUSP8
EFCAB6 EHD1 EIF4E1B ELL ELL2 ELMOD2 EML5 ENPEP ENPP2 EPB41 EPB42 EPHB3 EVI5 EVI5L EZH1 F11R FADS3 FAM110C FAM163B FBLN5 FBRSL1 FBXL20 FBXL7 FCHO1 FECH
FGD6 FHDC1 FHIP1A FHIP1B FREM1 FRMD6 FRMPD3 FSCN3 FSIP1 FTH1 FZD5 GAB3 GABRD GADD45A GARRE1 GDI1 GFRA1 GFY GGNBP2 GPATCH11 GPCPD1 GPR146 GPRASP3 GRAP2 GRINA
GSAP GUCY2F GYPC GYS2 H1-0 HACE1 HAPSTR1 HBP1 HCFC1R1 HEBP1 HECW1 HEMGN HEPHL1 HERC2 HHATL HMBS HMG20A HMX1 HORMAD2 HSD3B1 HYCC2 IFT80 IL6ST IL9R INKA2
INPP4A INSR IP6K1 IQSEC2 IRS2 ISCA1 JCAD KALRN KANSL1L KAT6B KATNIP KCNMB4 KCTD9 KDM6A KDM7A KEL KHNYN KIAA0040 KIAA0232 KIAA1328 KLF12 KLF6 KLHL24 KLHL28 KLHL7
KMT5B KMT5C KRIT1 KRT84 LAMA4 LCORL LMAN2L LMTK2 LNPEP LRBA LRRC39 MADD MAFB MAP10 MAP1B MAP3K2 MAP4K3 MAP4K5 MAPKBP1 MARCHF2 MARCHF3 MARCHF8 MARF1 MBNL2 MED13L
MEGF6 MFSD2B MFSD6 MFSD8 MGST3 MICALL2 MIER3 MIMS2 MINDY3 MKRN1 MMP13 MPG MPL MROH5 MS4A14 MTCP1 MTURN MUC19 MXD1 MXD4 MXI1 MYBPC3 MYLIP MYO6 MYSM1
NARF NBR1 NCKAP1 NCOA2 NCOA7 NCOR1 NECAP1 NEK7 NEURL1B NFATC2 NFIX NLRC5 NOCT NOPCHAP1 NOTCH3 NPC1 NR2E1 NR4A2 NUDT12 NUMB OBSL1 PACS2 PAPOLG PAXBP1 PC
PCF11 PCMTD1 PCMTD2 PDE9A PER1 PGR PHLPP1 PI4KA PIK3R3 PIM1 PIP5K1B PJA2 PKD1 PKHD1L1 PKIB PKN1 PLAG1 PLCL2 PLCXD2 PLEK PLEK2 PLEKHO2 PNISR PNPLA8 PNRC1
POLN PPFIA1 PPFIA4 PPOX PPP1R12A PPP1R15A PRDM9 PRDX2 PRKACA PRKAR2B PRKCQ PRR16 PRSS23 PSD PTAR1 PTP4A3 PTPRH PTPRN PWWP2A PXDN R3HDM4 RAB11FIP3 RAB30 RAB36 RAB3GAP1
RAB3IL1 RABGAP1 RABGAP1L RALGAPA1 RALGPS1 RALGPS2 RANBP10 RAPGEF2 RASGRF2 RB1 RB1CC1 RBL2 RBM14-RBM4 RBM38 RBM5 RELCH RESF1 REXO5 RHBDF1 RHCE RHOB RICTOR RIPOR3 RMND5A RNF10
RNF11 RNF13 RNF144A RNF144B RNF146 RNF212B RO60 ROCK1 RORC RRAGD RSBN1L SALL4 SAMD14 SAMD4A SBNO2 SCAI SCN10A SDR42E2 SEMA4B SENP2 SERINC5 SERPINA9 SERTAD2 SGIP1 SH2D4B
SH3YL1 SIDT2 SIRT5 SKIL SLC15A2 SLC22A15 SLC22A23 SLC22A4 SLC25A21 SLC25A37 SLC25A51 SLC27A2 SLC37A2 SLC37A3 SLC38A1 SLC38A5 SLC38A6 SLC39A13 SLC43A1 SLC44A1 SLC4A1 SLC6A3 SLC6A9 SLC9A7 SLFN14
SLTM SLX4 SMAD7 SMAP1 SMCP SMOX SMTNL1 SNCA SNCB SNX13 SNX15 SOCS3 SOD3 SPACA6 SPATA6 SPEF1 SPHKAP SPOPL SPTA1 SPTB SPTY2D1 SQOR SRPK2 ST3GAL2 STAB2
STMP1 STOM STRADB STRIP2 STX17 STXBP4 SUCO SUSD2 SYDE1 SYNM SYVN1 TAF9B TAL1 TANC1 TAOK1 TASOR TBC1D24 TEAD3 TENT5C TFDP2 TGM5 THSD4 TLCD4 TLE4 TMCC2
TMED8 TMEM131L TMEM132A TMEM270 TMEM65 TMEM87B TMOD1 TMTC2 TMX4 TP53BP2 TP53INP1 TP63 TRAF5 TRAPPC9 TRIM10 TRIM2 TRIM24 TRIM56 TRPC1 TRPV6 TSC22D2 TSGA10 TSPAN17 TSPAN32 TSPAN33
TSPOAP1 TTC39A TTYH3 TUT7 UBE2H UHMK1 ULK1 UMODL1 UNC13B USP25 VANGL1 VEGFA VEZF1 VPS13B VPS37A VSX1 WDR26 WDR31 WDR47 WDR97 WFDC2 WIPI1 XIRP2 XK XPR1
YOD1 YPEL2 YPEL3 YPEL4 ZBTB41 ZBTB46 ZBTB7C ZCCHC24 ZFAND5 ZFAND6 ZFC3H1 ZHX3 ZNF329 ZNF541 ZNF644 ZNF664 ZSCAN29 ZSWIM8
